Gene list: Medroxyprogesterone acetate_NCI-H2122
Species: Homo sapiens
Database: Harmonizome dataset Tahoe Therapeutics Tahoe 100M Perturbation Atlas
Description: Medroxyprogesterone acetate perturbation in NCI-H2122 cell line (Tahoe Therapeutics)
Set type: drug perturbation
Association: gene-drug perturbation associations by differential expression of gene following drug perturbation
Measurement: gene expression by RNA-seq

Increased expression (100):
PDE4D, COL6A3, HMGA2, MDM2, RAB7A, EGFR, BIRC6, GPC6, APP, MYO10, TRIO, FOXO3, S100P, HSP90AA1, HELZ, SACK1A, SPRED2, AHNAK, FMNL2, ACTN4, MT2A, NAMPT, WNK1, NF1, CD44,
PLOD2, CTNND1, COL6A2, LIMCH1, TANC2, DYNC1H1, ABL2, SLC38A2, ABHD17C, TNS4, PTK2, UBE2E2, FMN1, CEACAM1, ATP13A3, AKAP12, IRS2, BTAF1, STK24, FAM13A, RNF24, NAV1, ZMYM2, TGFBI, PRRC2C,
IGF2BP2, TXNRD1, ARF1, EFNA5, SYT1, NFE2L2, IMMP2L, GPHN, PDPK1, MUC13, RCOR1, LAMA4, BCL2L1, CALD1, RAD51B, CORO1C, ARHGAP5, BCAR3, KCNH8, SETX, TAS2R14, PUM2, HM13, WASF2, TM9SF3,
JUN, RNF149, PPP1R12A, NSMCE2, SLC12A2, YWHAZ, SPTBN1, HIF1A, CNOT2, RLF, DCBLD2, COL6A1, TBL1XR1, TGM2, ROBO2, NUFIP2, MAPK8, ACSL3, SBF2, MYH9, BIRC3, ELL2, AFF1, USP34, EIF4G2

Decreased expression (100):
SEMA3C, LMO7, ATOSA, CEMIP, ATP2C2, ITGA2, SAMD4A, TMEM165, SVIL, BACE2, GRB10, PITPNC1, LAMB3, CD55, IGF2, ASH1L, HSP90B1, PSD3, GPRC5A, SLMAP, EZR, KRT17, PPP3CA, ARHGEF4, TMSB10,
PRKCSH, TBC1D8, BMAL2, MUC16, RND3, MRPS6, ZC3HAV1, TJP1, PABPC1, ACTG1, MACC1, MGAT5, DST, F3, PATJ, LRRFIP1, SMURF1, ZSWIM6, STC1, MTUS1, TM4SF1, TCF7L2, TPT1, NCOR2, ESYT2,
N4BP2L2, SLC7A2, CMIP, RALA, HERC4, BNIP3L, MYO9A, TRA2A, GOLGB1, BAIAP2L1, ADAMTS6, QKI, FNIP1, MCL1, PHLDB2, ANKRD17, PARD6B, SLC38A1, MYO1E, MAP7, KPNB1, LPP, TBC1D5, UBE2R2, RPL19,
FBXL17, CD46, MYO6, RBCK1, GNB1, AP3B1, RPS8, KLF5, ZNF638, TNRC6B, PDLIM5, SCD, SRGAP1, KTN1, ARID4B, RPS17, EIF1, PTPRJ, GPCPD1, CDK13, RPL34, KATNBL1, SYNE2, SLTM, PLEKHA5
